# dextromethorphan-2636

Organism: Homo sapiens
Source: Enrichr library Old CMAP
Set type: genes differentially expressed after treatment with a drug or compound
Resource: http://www.broadinstitute.org/cmap/

Up-regulated or higher (100):
AIM2, AK5, ATF6B, ATF7IP, ATG10, ATP10A, BEGAIN, BORCS6, CADM4, CASP1, CD79A, CDC14B, CIITA, CLCA1, CLEC7A, CMKLR2, CSF1, CTIF, DCAF1, DCHS1, DCN, FAM163A, FLJ11710, FOLH1, FOXA2,
GGA3, GGT1, GLP1R, GLYR1, GNRHR, GP1BA, HEY2, HIF3A, HPX, HSD17B14, HTR7, IGFBP5, IL1B, IQSEC2, KCNK10, KRT31, LILRB3, LLPH, LOC100289563, MAGEC3, MARK4, MDFI, MEAK7, MERTK, MGC5566,
MPPE1, MS4A6A, MTHFR, MTNR1B, MUC3B, MYL10, N4BP2L1, NCOA2, NEK1, NOP16, NOS1, NPAT, NTN1, OCA2, OR1D2, PAWR, PMS2P2, POU4F2, PSG4, PTCRA, PTPRS, RETN, RHBG, RSU1, RUNX1T1,
SAP30L-AS1, SCLY, SHANK2, SLC7A1, SMG7-AS1, SND1-IT1, SPSB3, SPTLC3, STEAP1, SWAP70, TBC1D2B, TBX6, TECPR2, TFAP2B, TFPI, TNFRSF8, TUBB4A, UTS2, WNT16, YIPF2, ZBTB17, ZNF493, ZNF589, ZNF646, ZNF771

Down-regulated or lower (100):
ABCC4, ACSF2, ACTR8, ARHGEF3, ASPHD1, BCKDHA, BMP4, C9orf40, CAMKMT, CASP3, CBX4, CCDC86, CDR2L, CHKB, CHST10, CHST11, CHSY1, CLDN15, CLUHP3, COCH, CTSV, CWC25, DBR1, EFNA3, EML4,
ENTPD7, FABP5, FADS3, FAM53B, FZD3, GPALPP1, GRWD1, GTPBP8, GUF1, HYAL2, IGSF1, INAVA, KATNBL1, KIAA0753, KLF3, KREMEN2, LOC100288007, LOC729991, MANBA, MAP3K20, MBOAT2, MED24, MUM1, NALF2, NDE1,
NDRG4, NFKBIE, NME7, NPM3, NUDT9, OR7E47P, ORC1, P2RY2, PACSIN3, PDLIM2, PES1, PGGT1B, PHC1, PHGDH, PLEKHM2, PLPP2, PRICKLE3, PRKCD, PTDSS2, PYCR3, RAB15, RASSF1, RBL1, RBM28, RFX7,
RGS17, RNF121, RNF31, RPH3AL, SLC12A9, SLC38A12, SREBF1, TBL1XR1, TCTN1, THRAP3, TOMM22, TRABD, TRAF6, TRMT13, TRMU, TTC13, TTC4, TTLL1, TTLL12, WDR4, XAB2, ZNF276, ZNF7, ZNF767P, ZNHIT2
